Organism: Homo sapiens
Source: BioGRID ORCS
Library: Avana (CRISPRn, knockout, Cas9)
Format: Pool, negative selection
Genes scored: 17670
Analysis: CERES
Hit criterion: Score.2 (FDR) < 0.05
Study: Meyers RM (2017), PMID 29083409

Hits (1828):
SS18L2, POLR2L, RAN, SNRPD1, EEF2, BUB3, ANKLE2, FARSB, AIRIM, WDR82, YARS1, SNRNP200, DPAGT1, RRM2, PSMD7, RUVBL1, SF3A1, COPB1, GINS2, RPS6, LSM2, PSMA6, PSMD14, CDC123, SARS1,
PDRG1, DBR1, UTP4, RPS29, YRDC, SAE1, RUVBL2, PSMA1, ESPL1, RPL4, POLR2J, DTYMK, WEE1, SMU1, RPL23, RNGTT, NEDD1, SRSF2, PSMA3, POLR1C, WDR43, POLR3A, RPL37, PCNA, LRR1,
SOD1, INTS11, KIF11, TRMT112, MIS18A, SNRPF, PSMB5, SNRPB, RPP21, CDC45, PRPF19, UTP15, PSMB3, CDC5L, RPS20, CHAF1B, POLR2E, TARS1, FAU, SF3B4, OSGEP, ZPR1, PHF5A, DNAJC17, LTO1,
BIRC5, PPP2R1A, MASTL, CCT3, RFC3, TUBGCP2, SBDS, SNRPD2, TXNL4A, SF1, SPC24, RPL12, RPS13, GGPS1, EIF2S1, POLR2I, POLR2B, BUD31, XAB2, CDCA8, DONSON, ATP6V1B2, WDR18, KPNB1, HNRNPK,
PRPF31, RACK1, RPLP2, U2AF2, TBC1D3C, POLD3, CDC16, RCC1, POLR3H, SRSF3, HYOU1, RPL18, ATP6V1F, RPS11, CDK7, CDK1, ALDOA, NARS1, CCT4, NCBP2, LYRM4, PUF60, CCND1, GTF2B, PFDN2,
POP5, LUC7L3, RPS9, CPSF4, ANAPC11, EIF3A, PSMD6, TIMM10, SNRPA1, RBM14, TINF2, HSPA9, EFTUD2, NUDT21, AARS1, TUBB, RSL24D1, PSMA2, VPS25, SUPT6H, ELP6, PAFAH1B1, CIAO1, POLR2A, RPL11,
PPWD1, CHMP6, DYNC1H1, NIP7, CDC23, MMS22L, TTC27, SEPHS2, RFC2, PRPF8, CHEK1, SRSF7, CLNS1A, SNAPC1, RBM22, NEDD8, RPL10A, RPL8, CIAO3, SF3A2, RRM1, TANGO6, TRRAP, DDB1, SF3B3,
HNRNPH1, SYS1, DDX49, NELFB, CPSF1, THAP1, SPOUT1, DYNLRB1, UBTF, CARS1, DDX10, UBE2M, ARL2, ZNHIT2, SNRPE, VCP, MED8, CNOT3, CHMP2A, ATP6V0B, SNRNP25, ELL, COPA, KARS1, SMC2,
ATP6V0C, HAUS5, DTL, PWP2, DHX37, INTS9, PMPCA, RABGGTA, EIF3G, RAD9A, ELP5, PRPF38A, PSMB4, MED30, UBL5, CDC20, RPL9, PLK1, FBL, POLE, ELOB, TBCB, EIF3I, RPL27, TUT1,
TRNT1, TXN, MAD2L2, COPS6, RPL14, GUK1, RPS16, TAF6, UTP20, PRELID1, AURKB, COPB2, RPA1, PELP1, SUPT5H, GINS1, ORC6, ATP2A2, TRIAP1, CENATAC, ETF1, SNAPC5, WDR77, PAK1IP1, TRAPPC3,
WARS1, EIF5, GPN2, POLR1A, PSMA5, NSF, SNU13, ARMC7, WDR1, EIF3CL, TSR1, DDX55, ALG11, ISCU, WDR55, MAK16, ZMAT2, SRBD1, NXT1, SF3B5, MTBP, U2AF1, BUB1B, DHDDS, GEMIN5,
RPA3, LSM7, RAD21, DDX56, CDC27, TBC1D3H, RPS17, SAP30BP, KIF18A, EIF1AD, CWC22, RPS15A, DUT, POLD1, TCP1, PSMA4, CKAP5, PSMD13, WDR75, XRN2, ANAPC4, SNRNP70, CPSF2, NCAPG, PRMT5,
EXOSC4, SSU72, RPLP0, ATP6V1A, BRF2, CLP1, RPL7, CHD4, CENPN, CHMP4B, RNPC3, CENPW, EXOSC2, MARS1, NOL10, RPL32, WDR5, RPL3, IARS2, MTOR, CHAF1A, LSM8, YJU2, RBM8A, CLTC,
XRCC6, CDK9, XPO1, TIMELESS, INTS3, TONSL, ANAPC2, CDC7, VARS1, RACGAP1, SMARCB1, NOP56, RPL24, MCM7, QARS1, VRK1, AFG2B, LONP1, ISY1, SFPQ, DDX54, RPL19, PMPCB, PSMA7, NUP85,
PABPC1, PRIM1, POLR2C, RPS12, POLR3K, POLR2D, PRMT1, EIF4A3, POLE2, GPN1, MED11, URB1, NCBP1, VHL, PSMB6, HSPE1, RPL27A, SYMPK, RBBP4, MTREX, RTCB, HEATR1, GINS4, NAA50, CDC37,
NUP43, SNAPC3, PRPF38B, BUD23, HAUS1, MCM5, SF3B1, FDPS, RRP12, YKT6, DDX41, DHX33, HSPA5, RNMT, ECD, CRCP, RABGGTB, SRP54, CDIPT, PSMB2, PRC1, MRPL21, DAD1, COPS5, UBA2,
DHPS, DCTN5, HINFP, TUBG1, PDCD2, RSL1D1, TAF1C, RPL17, VMA22, HARS1, TRAPPC4, ALG2, ATL2, DYNC1I2, CFAP298, FOXD4, NOP10, RPS27A, POLR3B, NUF2, ZBTB11, PFDN6, URI1, NOL9, SNW1,
RMP64, RPS25, CCT2, DDX47, IMP4, RPS19, WBP11, RAE1, ERH, RPS3, MDN1, SOD2, RPP40, RFT1, IARS1, EIF3B, RPAP1, SHQ1, EIF3M, COPS4, RPL31, TPI1, CNIH4, MVK, RPS28,
DHX15, PRPF6, ARCN1, WDR74, HSD17B12, EIF2B2, SSRP1, IMP3, SRP14, ECT2, NMD3, RPS5, BANF1, PPA1, SNRPC, ZMAT5, SASS6, SDE2, NFS1, PLK4, RPS18, PCF11, RPS8, CHERP, SLU7,
NHLRC2, USP5, GTF2E1, EIF4A1, PKMYT1, PPP1R8, THOC7, TOMM40, KRR1, TYMS, METTL14, PHF12, ELP3, SNAPC2, EXOSC6, NOL6, SNRPG, ELP1, PPIE, EIF3D, TAMM41, UPF1, PDAP1, CSE1L, NDOR1,
NAPG, NUP133, ZNF207, ACTL6A, GNB1L, CENPA, PPIL4, SF3A3, CENPK, DPH3, CACTIN, NAPA, RBM39, ERCC2, RBM25, GPN3, PSMC6, MVD, MCM4, RPL18A, RPA2, EXOSC5, TOMM22, PSMC3, RPLP1,
SEPSECS, TRAPPC1, YARS2, INCENP, RRS1, ALG1, MED22, DHX8, SBNO1, GARS1, LSM4, PKM, KRABD5, RPL35, RTTN, NOP16, NRDE2, THG1L, TOP3A, USP36, ACTR6, CTCF, MFAP1, H3C15, EPRS1,
MNAT1, GEMIN6, LETM1, PELO, GTF2A2, PSMD1, KDM2A, WDR73, CCNK, FDXR, POLR2G, CDK6, AP2M1, PGD, EEFSEC, EIF3E, FNTB, AURKA, RPS23, CHMP3, CAPZB, EXOSC8, METTL16, INTS5, SPC25,
GAPDH, PPP1R12A, BYSL, NUP205, SEC13, MED7, PDCD11, SRSF1, POLR2K, PPP4C, CMPK1, DDX24, SON, RPS24, NIFK, POLR2H, OIP5, WDR12, ABCE1, NAT10, PSMD3, NUTF2, PTPMT1, PCBP1, GSPT1,
MCM2, MAU2, SMG6, SNRNP27, CPSF3, RPAIN, PLRG1, NAE1, PPP2CA, PSMG4, BRD4, SENP6, RPL36, RBBP5, CDT1, SMG1, TEDC1, CINP, AP2S1, PSMD4, SLC39A7, CEP43, PGS1, DHFR, GTF3C6,
BMS1, NDC80, TTI1, TERF2, NOB1, SART3, TPX2, TTC4, PCID2, INTS4, TARDBP, NAA15, GRWD1, EIF2B3, HNRNPU, SAP18, UBE2I, PHB1, UBA3, ZNF559, RPL7A, SF3B2, CCT5, SF3B6, KIF23,
NACA, EIF3F, MRTO4, YPEL5, CMTR1, TNPO3, URM1, NOP14, GTF3A, CHCHD4, NVL, ZNF830, POTEG, RPL37A, RFC5, HAUS6, NRBP1, TBCD, INTS1, SPCS2, GBF1, RPL5, COPZ1, POLA2, PREB,
MIS18BP1, LSM6, IK, PABPN1, NMT1, CTNNBL1, BANP, RPN1, POLR2F, NOP2, CIAO2B, SNRNP35, SMC4, BRF1, TRAPPC8, IPO13, RPTOR, PCBP2, PMF1, ZC3H8, EIF4E, RPP14, TAF7, BCL2L1, TICRR,
PTPN23, SKIC8, PAXBP1, TUBGCP3, NHP2, DNAAF10, BCLAF1, SNF8, DDX42, PNKP, PRELID3B, PPP1R10, EP400, NUP93, TEN1, TRAPPC11, SKP2, TUBGCP5, RPS14, ACTR1A, ACTR8, GTPBP4, DDOST, TSPYL5, PPAN,
DARS1, WDR7, WDR3, ZNF217, CWF19L2, SRP9, TSEN54, AQR, COPS3, PAM16, BORA, COPS8, KANSL3, CAD, POLR1B, GTF2H4, DMAP1, NELFA, ANAPC13, GRPEL1, RPL23A, DCLRE1B, NOP58, SMC3, NXF1,
ALG14, TELO2, CSNK2B, VPS41, SRRM1, HSPD1, TMA16, PRPF4, FARSA, MCM3AP, MCM6, CRNKL1, SNIP1, HNRNPL, SRSF11, NOC3L, DICER1, MED17, RCL1, HNRNPC, DHODH, PSMC1, MAD2L1, LSG1, RBBP6,
RPL13, CDC6, RPS3A, FCF1, TAF8, RPS15, PHB2, ATR, CEP131, CEBPZ, AHCTF1, NRF1, GNL2, CUL1, CSTF1, SACM1L, VIRMA, ZNHIT3, IRS2, HAMP, SEC61A1, NCAPD3, RPL15, STN1, CCNA2,
FAM86B1, BRIX1, GMPPB, IPO7, SRP72, DNM2, DOHH, NUP62, RPP30, DDX6, EIF1, NR2C2AP, NLE1, UQCRH, TRAPPC5, PSTK, DOLK, ACO2, RPE, AQP7, NCAPH, KLC2, TTI2, H2BC11, CUL2,
CIAPIN1, EMC3, NUBP1, KRTAP5-7, UPF2, VMA12, KTI12, RPAP3, AFG2A, RBM19, TBL3, NPAT, ATP6V1E1, ZCRB1, ZNF492, RBM48, CDK11A, NOTCH2NLA, WDHD1, PSMB7, CCNH, VPS51, EMC7, SCFD1, PSMD2,
POLR3F, HSF1, ZC3H18, TPR, OR4F4, TTK, NUP160, TUBGCP4, GTF2H1, FEN1, MOCS3, SCYL1, UTP3, DCTN6, RIOK2, FIP1L1, YY1, NOC4L, RPL38, CYC1, PHAX, NUS1, CTDP1, POT1, EXOSC10,
MED18, GTF2A1, SYF2, ST20-MTHFS, AHCY, EIF4G1, METTL3, MED6, INTS7, RPAP2, MCM3, EFL1, EIF3H, TOPBP1, SEC61G, SMG5, GINS3, EEF1A1, SIN3A, OSTC, ANKRD20A2P, HAUS4, EIF5A, GJA3, VPS28,
PI4KA, NSA2, CCT6A, XRCC5, JAZF1, POLR1F, PIK3C3, GPX4, FAM25G, ADSL, DDX59, VMP1, ELP2, HAUS3, HMGCS1, ANAPC1, TMEM258, ANAPC5, MAT2A, NPLOC4, TAF5, RBMXL1, PTPA, EMC1, EIF6,
PSMG3, MEPCE, TBCA, MARS2, DDX51, AGAP6, NUBP2, MMS19, SPRTN, GGTLC2, RBM28, TP53RK, ROMO1, CTU2, MED4, UMPS, CSTF3, RTF2, HMGN2, SGF29, HSPA14, RBBP8, IPO9, GATA3, ACTR2,
IFITM3, PMVK, PSMC5, RANGAP1, RMI1, PSMD11, CHORDC1, ZNF574, GALP, RPS7, THOC3, POLR1E, STX5, ZNG1B, SGO1, TAF10, RPL26, CCT8, RBM4, TUBB8, MYCN, XPO5, EIF2B1, SINHCAF, ILF2,
RFC4, ATP6V1G1, METTL1, COASY, SRFBP1, GNL3, YJU2B, KAT8, TFRC, WDR70, SDHD, CDC73, MRPL49, PES1, GPS1, PTBP1, CENPP, SETD1A, TUBE1, NUDC, BRAT1, DPH1, SEH1L, SLC7A6OS, IFITM2,
ADAT2, UBE2L3, PRPF3, EEF1B2, TMED7, SUPT16H, RBM17, STRN, DNAJA3, HDAC3, KRI1, TEX10, DDX20, ILF3, PSMB1, OR1D2, VPS54, USE1, WDR25, FXN, RARS1, CENPT, PAF1, GET3, PSMC4,
IPO11, SNRPD3, TBCC, MPHOSPH10, SART1, AFG3L2, ARIH1, STX18, FURIN, HJURP, ELAC2, EBNA1BP2, INTS14, NUDCD3, PPRC1, SPDL1, UBE2N, RAD51, SEM1, ATP6V1C1, PLA2G10, UTP23, SUPV3L1, LSM3, SRP68,
ZNF236, DCTN3, POLD2, YBX1, SPCS3, CHMP5, RPL6, ZBTB35, ZW10, GEMIN7, RGPD6, TOMM20, PDCD6IP, ACTR10, AASDHPPT, FMC1-LUC7L2, SOX11, NOP53, MCMBP, TPRKB, MRPL12, RRP7A, ESS2, RIOK1, EIF2B4,
MRPS21, DDX11, RRN3, TMED2, TPT1, SMNDC1, GMPS, POLR3C, LENG8, HIRA, NUP98, MYBBP1A, U2SURP, SNAPC4, DR1, MED10, EIF4B, CTR9, PPP2R3C, UFD1, OR5K2, HYPK, YEATS4, 729574, ATRIP,
CNOT9, NAA35, GOSR2, NCAPG2, PPARGC1B, CDCA5, MAEA, PIK3CA, SURF6, DDX23, ZBTB17, HSCB, AAMP, WDR26, RPS2, ATP5F1D, TRMT61A, INTS15, NCAPD2, RPF2, GFER, TIMM9, DNAJC9, SMARCA4, BOP1,
PYROXD1, ACIN1, CRIPTO, MLST8, MRPL33, SRCAP, ZMYND8, PRPF40A, MRGBP, MRPL43, KIN, CDC42, DENR, EXOSC7, CYCS, EPN3, TIPIN, SPATA31A6, C9orf78, SRPRA, MED19, INTS6, STIL, NAA25, DCTN2,
COPS2, MED9, GTF3C2, CCNL1, NDUFAB1, RPL17-C18orf32, ORC1, SMARCE1, SMN2, HNRNPM, SDHC, LSM11, KANSL2, MRPL4, UBAP1, MED26, SDHB, C19orf25, SUGP1, CDC40, PSMD8, TM7SF2, LTV1, TCOF1, PPP6C,
TFIP11, XRN1, PPP1R15B, THOC1, H2BC13, CCDC86, TKT, ORC5, NSMCE1, PC, RTRAF, RPIA, RARS2, LSM10, GTF2H2C, MED1, MYBL2, URB2, NCAPH2, HARS2, AK6, PARS2, OR1J1, CRAMP1, TOP2A,
TSEN34, OTOP1, NKAPD1, CHLSN, MRPL41, LARS1, PPP1R11, SUMO2, PYM1, NOPCHAP1, EXOC8, DDX1, LRRC37A3, LCE1C, POLR3E, MED29, ESF1, PNPT1, RPL41, TXNL4B, CCAR1, NOS1AP, RBAK-RBAKDN, MED25, ASCL1,
COX5B, CXXC1, MRPL53, SKP1, RPP38, CYP2A13, NFYC, ATP5F1B, AKIRIN2, METAP2, CENPE, THOC5, HAUS8, PGAM1, TSFM, DPH6, MYO1H, HCRTR1, BUD13, SLC35B1, NOC2L, ORC3, NBAS, EIF2B5, RRP15,
PPAT, TARS2, KIF14, TUBGCP6, TSG101, ANKRD49, CDAN1, SDHAF2, DAZAP1, HSPA8, DNLZ, TIMM44, DDX18, GTF3C5, CHCHD1, PHOX2A, UTP11, ZNF317, PDE4DIP, TTF2, ARFRP1, ATF4, WNK1, POP1, SARS2,
CHMP1A, ZNF442, FARS2, TRA2B, LTBP3, POP7, NSL1, INTS8, COQ4, CEP135, CCDC174, TPP2, SRP19, EXOC7, NDUFS5, VPS13D, GRB2, ZNF816-ZNF321P, GTF2E2, FAM32A, SLC25A26, ETFB, PRDM10, RRP1, NUDT4,
GTF2F2, CSNK1A1, TACC3, CENPS, ABCF1, AGAP5, TRMT5, H2BC4, SAMD4B, CWC27, EEF1G, COPE, PPY, DHX9, KAT5, OR2T3, MRPL39, EXOC3, PSMD12, ZNF253, VPS52, HUS1, MED28, RTEL1, OR1E2,
EGLN2, NOL11, ARRB1, TMED8, PSME1, TTC1, CTU1, RPRD1B, WTAP, CENPC, LARS2, YAE1, POP4, MBTPS1, DNAJC8, TAF2, NFYB, H3C13, PSMC2, RNPS1, CENPH, RNASEH2C, PPIH, UBA52, CCDC59,
NOP9, RINT1, ZNG1C, SSBP3, EXOC5, USPL1, ALG1L1P, TICAM2, PGM3, MRPS23, UQCRC1, PPP1CB, NOL12, EXOC1, DPH2, GAK, EEF2KMT, KBTBD2, MED24, NUP107, SRRT, UQCRC2, CNN2, PWP1, BRCA2,
ZNF254, GABPB1, ARGLU1, DDX46, WDR24, TMEM184A, NUP214, CEPT1, MIS12, TGIF2-RAB5IF, RUMY2, ZC3H10, MRPL16, CIT, UTP18, GTF2H3, NOL8, BUB1, CTC1, CEP152, PPIL2, LIN28B, NCKAP1, LINC03124, COPG1,
RFC1, EIF4G2, ATP13A1, RPL34, DPY19L2, SNRNP40, SDHA, THOC6, BNIP1, TEDC2, EXOSC3, KRT10, NUP88, TFDP1, PPAN-P2RY11, HSPE1-MOB4, C19orf53, RBM33, OR7A17, NBEAL1, SRRM2, DSN1, CCT7, LIN9, SERBP1,
SDC1, INS, ATP6V1H, HMGCR, HOXD13, VEZT, PPP1CA, EXOC4, TAF1B, NPIPA1, TSEN2, KCNC3, RPL28, SLC7A8, METAP1, ANAPC10, RFK, RHOQ, DDI2, KRTAP4-2, KCMF1, UQCRFS1, TIMM29, TTC14, SPICE1,
DIS3, CFD, FBXO5, H2AC12, SFSWAP, NPHS1, MRPL10, CFAP20, MRPS27, USF2, CPSF6, MED21, NUCB1, MSRB1, TOP1, RRP9, MANF, RPSA, CNOT1, COG3, CTPS1, IGF2BP1, ICE1, EARS2, DHFR2,
PPIL1, CBLL1, MED20, FNTA, VPS37C, ZNF763, SETDB1, SCAP, HGS, MICOS10, DLG1, RPL36AL, POLR1G, NUCLEOLIN, WRAP73, EWSR1, ARMC6, OR4F21, CUL3, AGPAT1, SMG7, PPP1R2, CHMP7, TBP, MZT1,
ICE2, VPS18, PNN, MRPL34, NBPF3, ASF1A, PPP1R14B, FRG2, COX7C, ATP2C1, GLE1, ADAT3, PPP1R7, REV3L, RPL7L1, KANSL1, OR8D1, XRCC3, CRKL, GPR137, GSTT2B, OR6F1, CLSPN, LSM5, BCS1L,
MRPS16, NOM1, SPDYE1, SRPRB, NUP155, POLR1H, PTCD3, KLHL11, ARID3A, DCTN1, MRPS6, CEP68, ANAPC15, ZNF284, DNM1L, LURAP1L, LRRC37B, MTPAP, UTP25, BDP1, H2AZ1, STT3A, CXCL14, PLEKHN1, SRD5A3,
H2AC13, GTF3C1, PRKRIP1, SUDS3, TAF6L, MOG, AIFM2, DCTN4, SEC61B, TNNT1, BHMT2, DPF2, MED15, RAD51C, RAD51D, HEMK2, ZNF676, PRORP, UBE2H, ZSCAN20, MRPL27, RBM42, PPM1E, ZNF407, NOL7,
IMPDH2, VPS35, DNAJC19, PPIA, TUBB3, RNF14, MRPS24, MRPL45, GCN1, GTF3C4, RAD52, TMSB10, ARGFX, GABPA, PGPEP1, BCL9, RPS19BP1, LINC02875, BBLN, ATP5MF, DPH5, TUBA1A, PIK3R4, SLC2A1, ITGB7,
USH1G, H2BC14, NUMBL, ZFP90, MST1, SARNP, GEMIN4, NFRKB, ZNF468, UNC45A, SKA3, UFM1, HMGB1, LRP8, SAP130, COX15, CYFIP1, INTS10, SNRNP48, NELFCD, TSLIG3B, HEATR3, UBE2C, ZNF14, OR7D4,
PDPK1, GFM1, OLFML3, OR7A10, OR11H1, TIMM13, SRSF6, DIDO1, ZNF629, MRPL28, BRCA1, RPS27, TOE1, NSMCE3, CEP192, DRG1, EP300, FNBP4, HNRNPA0, SP2, PRODH, MRPS34, MRPS10, ATP5F1E, ASB4,
TLN1, BTBD9, IFT70A, ELOF1, COL11A2, HMGA1, SLC22A25, RNF40, BARD1, CCDC12, CPOX, SET, PPA2, COX5A, GUCA2A, PSG8, DPY30, GYS1, ANKS6, RAD17, SLC16A5, UBXN4, POU5F1B, NUMA1, LSM12,
WDR46, COX17, AAAS, EMSY, SMC6, GREM2, STAT5A, YEATS2, ZNF382, BEND3, PDCD5, EAPP, UBR4, BBS1, TRPV3, GOLGA6L10, ABHD11, ACHE, GPATCH1, OR2M3, RCC1L, GOLGA6A, SH3RF2, INO80B, CAP1,
POLR3D, DMRTA2, ATP1A1, WSCD2, INTS2, PCM1, DHX16, MRPL54, SIGLEC14, ARID2, SEMA6B, WBP1L, WDR4, RPS21, UBA5, EIF5B, MINDY2, ATP6V1D, PDCD6, MRPL57, DEF8, KRTAP5-9, RPL30, GLTPD2, ISL1,
RAB6A, FBLIM1, EXOSC9, TMEM167A, KATNB1, MKRN1, MRPL55, TUBD1, MAGOH, HSP90B1, DDX19A, RNF168, ELP4, OR2T5, CTBP2, POGZ, WDR83, TNNT2, TAF1A, SLC25A10, CDK2, ARF1, MTRNR2L8, ZFP69B, MYADM,
ATP5ME, DDX27, ZCCHC9, WDR33, PABPN1L, H2BC6, ANKRD17, UBC, UQCC1, TERF1, RNF20, GAB2, IDI2, CHGA, GRAMD1A, ASS1, AGBL4, PLEKHG3, ISG20L2, ATP5MG, SLC4A5, KLF7, LIN54, NDUFB4, IYD,
ATG2A, GPI, SPDYE2, VARS2, PCDH1, GTF2H2, DSCR4, LDB1, TBCE, YTHDF2, TIPRL, SMARCA5, RSRC2, SETD2, CEP55, SYVN1, PFN1, HS6ST1, FOXM1, OST4, SYT15, OR2T4, NDC1, ERCC3, APOC1,
STXBP1, COG2, GPR17, LENG1, UBR5, FBXW11, RPN2, PAICS, PRPF18, TFB2M, TMEM132A, RPF1, GOLGA8K, TUBA3D, SGPP1, HLA-C, FAAP24, CS, MRPL32, ATP6V0D1, OGFR, DHX36, MRPS11, BRD8, TIMM22,
CCDC106, MED27, CLASRP

Screen: Cell-essential genes in SK-N-DZ
To identify gene hits at an FDR < 0.05, ORCS estimated FDRs for the CERES Avana dataset using customized gold-standard positive and negative sets of genes. The custom positive set included genes essential in at least 90% of cell lines in both the CERES Avana dataset (PMID:29083409) and the 10 lines included in Bertomeu et al. (PMID:29038160). The custom negative set included genes essential in zero cell lines from one of the two datasets and in <=10% of the other dataset.
Cells: SK-N-DZ (Neuroblastoma Cell Line)
Setup: Timecourse, 21 Days
Phenotype: cell proliferation
